Organism: Homo sapiens
Source: Enrichr library LINCS L1000 CRISPR KO Consensus Sigs
Set type: genes differentially expressed after knockdown, knockout, mutation or overexpression of the named gene
Resource: https://maayanlab.cloud/sigcom-lincs/#/Download

Up-regulated or higher (243):
PRKCB, TRMT5, CDH2, KANK2, MLF1, DNALI1, GANAB, NUSAP1, IMPA2, CPVL, RESF1, LRBA, SOCS5, KRT18, CIT, WFDC2, ENO1, EIF5A, NPY, RACGAP1, UCHL1, ELOVL5, SUOX, LANCL1, TM7SF2,
TAF15, PCM1, SRSF1, DEGS1, PTK2, EXPH5, INSIG1, SFTPD, RBP1, RAD23B, RSBN1, ARPC5, BNC2, CD2, PCP4, CD33, NELL1, SEMA4C, CHN2, CCNB2, FGFR1, NID1, ALDH1A2, VKORC1, MT1E,
PCYOX1L, ADORA2B, TGFBI, BPIFA1, AKR7A2, FAM171A1, PLD3, TFF3, NBL1, SSBP2, MYB, DDHD2, USP7, SIAH2, CLCA1, ATP6V1B2, RERE, TBC1D8, MICAL2, PGC, FAXDC2, KDM1A, HSD11B1, SFTPB, DLGAP5,
IL2RB, HOXB6, SLC25A12, SMARCA1, SIRT3, STEAP1, CCR7, SFTPA2, NUCKS1, FGL1, PRMT1, ADGRA3, CEBPA, RAB20, NRGN, SMAD1, TUBA1A, AR, TFB1M, APOBEC3B, SERPIND1, SPTSSA, GPR183, HAL, SDC2,
AP1S2, CKB, PGD, IARS2, NREP, PGAM1, CD300A, CST3, AGR2, ASH2L, LYZ, HMGCL, ESD, KCNE4, BARD1, TFPI, ALDOC, FAM13A, FADS1, AKR7A3, DDOST, SLC44A4, COL4A6, KIT, ENC1,
STK39, ECHDC2, CLEC7A, PCOLCE, CTH, CADPS2, HOXB2, ABCC4, HMMR, MAP2K6, MLPH, MOXD1, ENPP1, SELENBP1, NETO2, SUCLG2, PCCA, CILP, COPS4, DPYD, RNASE6, ANXA5, PLN, CAPZB, HLA-DQB1,
SULT1A1, TSPAN5, TUBB, MPP1, TOX3, FASN, RNASE1, LY86, AFF1, SLC25A14, ITPR1, SELENOP, IGFBP2, SFTPC, SEC23A, CDC20, NRN1, WT1, SALL2, MAGEA6, CLU, COL4A5, ERLIN2, ANXA6, CD99,
LEFTY1, ALDH2, TMEM14B, CD4, GNG11, FUCA1, SERPINF1, TSPYL5, RBL2, APLP2, F13A1, SIDT2, SLC9D1, LRRC17, DCXR, PASK, PDIA3, CCL19, INPP5A, GULP1, CEP70, FOXA1, PRKAR2B, SYNGR3, FYB1,
DET1, SELL, LGALS2, GGH, ALDH3A2, GDE1, SPAG16, AP2S1, ATP2B4, NR2F1, ADH1C, FADS2, GAPDH, NCKAP1L, SCG5, MS4A6A, GEM, SNX11, TREM1, EPHX1, ENO2, POLG2, HMGB3, UGT2B17, EPHB2,
ITGA4, LPXN, CCNA2, MEIS1, LAMC1, LMNB1, PLA2G2A, PITPNC1, PRKAR1A, CCL21, MAOA, ADA2, PSRC1, COLEC12, BCHE, GUCY1B1, ITGAL, HGSNAT

Down-regulated or lower (245):
ABCG2, ABLIM1, ACAA1, ADAMTS5, ADIRF, ADM, AKR1B10, ALDOB, AMDHD2, AMIGO2, AMOTL2, ANOS1, ANXA1, ANXA3, APOLD1, AQP3, ARAP2, ARHGEF3, ASS1, AZGP1, BACH2, BBOX1, BGN, BHLHE41, BMP2,
BMP7, C1GALT1, CA12, CA2, CALB1, CASP10, CAV2, CCN2, CCND3, CDH3, CDKN1A, CEACAM1, CHST15, CLIC3, CLIC5, CLTB, CNOT4, COL17A1, CRABP2, CRCT1, CRISP3, CRYAB, CRYBG1, CSRP2, CTSD,
CX3CL1, CXADR, CXCL1, CXCL5, CXCL8, CYBA, CYP27B1, CYTL1, DDX21, DENND1B, DEPTOR, DNAJC6, DSC3, DSG3, EEF1A2, EFNA1, EHD3, EMP1, EN1, EPHA2, EPS8L2, FABP4, FABP7, FAM107A, FERMT1,
FGFBP1, FKBP11, FMO1, FNDC3B, FXYD3, FXYD5, GABRP, GADD45A, GALNT3, GATM, GBP2, GJA1, GJB5, GNLY, GPR87, GPRC5A, GPX7, GRIA2, HBP1, HMGCS2, HMOX1, HSPA1A, HSPB8, HTRA1, IER5,
IFI27, IFIT3, IL32, INAVA, INHBB, IPO13, IRAK1, IRF1, ISG20, ITGA6, ITGB4, KANK1, KCNJ15, KCNJ16, KIAA0040, KLF5, KLK10, KLK11, KLK5, KRT13, KRT14, KRT15, KRT16, KRT17, KRT19,
KRT23, KRT5, KRT6A, KRT6B, KRT7, KRT81, LAMB3, LCN2, LGALS4, LTF, LYPD3, MALL, MAP7, MET, MGLL, MME, MMP7, MPPED2, MRPS16, MT1X, MYOF, NCAN, NFATC3, NPAS2, NRCAM,
NT5E, NTRK2, OLIG2, P2RX5, PAPSS2, PDE4B, PDZK1IP1, PELI1, PERP, PFKFB3, PI3, PKP1, PLA2G4C, PLAAT3, PLAAT4, PLCE1, PLEKHM1, PLK2, PMP2, PODXL, PPP1R13L, PPP1R16B, PSCA, PTGER4, PTHLH,
PTPRZ1, RAB29, RBM34, RCAN1, REX1BD, REXO2, RFTN1, RGCC, RHCG, RND3, RRAGD, RTCA, S100A7, S100A8, S100A9, S100P, SAMD4A, SCGB1D2, SCGB2A1, SCGB2A2, SCRG1, SDC1, SERPINB1, SERPINB5, SH3YL1,
SIRPA, SLC14A1, SLC1A1, SLC2A5, SLC38A1, SLC39A8, SLPI, SNAI2, SOWAHC, SOX9, SPOCK2, SPRR1B, SPRR2B, SPRR3, SULT1C2, SUPV3L1, SYNM, TACSTD2, TCN1, TFRC, TGFA, TKTL1, TM4SF1, TM4SF4, TMCC1,
TNFSF10, TNNC1, TP53I3, TP63, TPD52, TPD52L1, TRAF3IP2, TRIM29, TRIP6, TUBA4A, TUFT1, UPP1, VNN1, VTCN1, WIPI1, WWC1, ZBED2, ZC3H12A, ZFP36L2, ZHX2

Gene list: C8ORF44-SGK3
